CPC006 PL21 6H-ag14361-25.0
Homo sapiens, Enrichr library LINCS L1000 Chem Pert

Set type: genes differentially expressed after treatment with a drug or compound
Resource: https://clue.io/

Up-regulated or higher (147):
- CNOT7 (CCR4-NOT transcription complex subunit 7)
- MAP3K7 (mitogen-activated protein kinase kinase kinase 7)
- POU3F2 (POU class 3 homeobox 2)
- TBC1D1 (TBC1 domain family member 1)
- FAH (fumarylacetoacetate hydrolase)
- KIAA0509
- IMPDH1 (inosine monophosphate dehydrogenase 1)
- ID4 (inhibitor of DNA binding 4)
- KERA (keratocan)
- PMPCA (peptidase, mitochondrial processing subunit alpha)
- HAVCR1 (hepatitis A virus cellular receptor 1)
- ALMS1 (ALMS1 centrosome and basal body associated protein)
- PID1 (phosphotyrosine interaction domain containing 1)
- ITPR1 (inositol 1,4,5-trisphosphate receptor type 1)
- TGFBR2 (transforming growth factor beta receptor 2)
- ASPH (aspartate beta-hydroxylase)
- PRDM2 (PR/SET domain 2)
- NTRK2 (neurotrophic receptor tyrosine kinase 2)
- EPHA3 (EPH receptor A3)
- CMAS (cytidine monophosphate N-acetylneuraminic acid synthetase)
- PCDHB17P (protocadherin beta 17 pseudogene)
- COPS8 (COP9 signalosome subunit 8)
- PTMA (prothymosin alpha)
- IFNGR1 (interferon gamma receptor 1)
- MT1G (metallothionein 1G)
- MEAK7 (MTOR associated protein MEAK7)
- CRBN (cereblon)
- TMPRSS3 (transmembrane serine protease 3)
- NR0B2 (nuclear receptor subfamily 0 group B member 2)
- NSUN6 (NOP2/Sun RNA methyltransferase 6)
- TCP11L1 (t-complex 11 like 1)
- KCNMA1 (potassium calcium-activated channel subfamily M alpha 1)
- TGM2 (transglutaminase 2)
- IDH3A (isocitrate dehydrogenase (NAD(+)) 3 catalytic subunit alpha)
- MEIS3P1 (Meis homeobox 3 pseudogene 1)
- NBR1 (NBR1 autophagy cargo receptor)
- NAP1L1 (nucleosome assembly protein 1 like 1)
- TAF6 (TATA-box binding protein associated factor 6)
- CDC14B (cell division cycle 14B)
- NR4A2 (nuclear receptor subfamily 4 group A member 2)
- NRSN2 (neurensin 2)
- GNS (glucosamine (N-acetyl)-6-sulfatase)
- KIF22 (kinesin family member 22)
- GUF1 (GTP binding elongation factor GUF1)
- IFT122 (intraflagellar transport 122)
- DPF2 (double PHD fingers 2)
- ENDOU (endonuclease, poly(U) specific)
- DRD1 (dopamine receptor D1)
- NFIB (nuclear factor I B)
- EI24 (EI24 autophagy associated transmembrane protein)
- ACAA2 (acetyl-CoA acyltransferase 2)
- COCH (cochlin)
- ATOSB (atos homolog B)
- DLEC1 (DLEC1 cilia and flagella associated protein)
- MPP3 (MAGUK p55 scaffold protein 3)
- NR2F6 (nuclear receptor subfamily 2 group F member 6)
- HUS1 (HUS1 checkpoint clamp component)
- RALBP1 (ralA binding protein 1)
- DTNA (dystrobrevin alpha)
- INHBE (inhibin subunit beta E)
- CPA2 (carboxypeptidase A2)
- ITGBL1 (integrin subunit beta like 1)
- SEC23A (SEC23 homolog A, COPII component)
- COPS7B (COP9 signalosome subunit 7B)
- HUNK (hormonally up-regulated Neu-associated kinase)
- TAOK2 (TAO kinase 2)
- IL12A (interleukin 12A)
- COX7C (cytochrome c oxidase subunit 7C)
- DOCK6 (dedicator of cytokinesis 6)
- NR0B1 (nuclear receptor subfamily 0 group B member 1)
- CASP1 (caspase 1)
- CIZ1 (CDKN1A interacting zinc finger protein 1)
- MARS1 (methionyl-tRNA synthetase 1)
- KLHL26 (kelch like family member 26)
- SHTN1 (shootin 1)
- WASHC3 (WASH complex subunit 3)
- SEC63 (SEC63 protein translocation regulator)
- GGCX (gamma-glutamyl carboxylase)
- CALHM2 (calcium homeostasis modulator family member 2)
- P2RY2 (purinergic receptor P2Y2)
- MIS18A (MIS18 kinetochore protein A)
- DDX27 (DEAD-box helicase 27)
- WFDC8 (WAP four-disulfide core domain 8)
- PLXNB2 (plexin B2)
- NR4A3 (nuclear receptor subfamily 4 group A member 3)
- PNLIPRP2 (pancreatic lipase related protein 2 (gene/pseudogene))
- SYTL2 (synaptotagmin like 2)
- ATP6V0A1 (ATPase H+ transporting V0 subunit a1)
- CCKAR (cholecystokinin A receptor)
- INO80B (INO80 complex subunit B)
- CYP1A2 (cytochrome P450 family 1 subfamily A member 2)
- ODAD2 (outer dynein arm docking complex subunit 2)
- COPZ1 (coat protein complex I subunit zeta 1)
- DDX28 (DEAD-box helicase 28)
- CLIP1 (CAP-Gly domain containing linker protein 1)
- MTMR1 (myotubularin related protein 1)
- HSPG2 (heparan sulfate proteoglycan 2)
- NEU2 (neuraminidase 2)
- NPAS2 (neuronal PAS domain protein 2)
- PUS7L (pseudouridine synthase 7 like)
- WSB1 (WD repeat and SOCS box containing 1)
- CCND2 (cyclin D2)
- NRXN3 (neurexin 3)
- NPR2 (natriuretic peptide receptor 2)
- RBCK1 (RANBP2-type and C3HC4-type zinc finger containing 1)
- ST3GAL6 (ST3 beta-galactoside alpha-2,3-sialyltransferase 6)
- PSORS1C2 (psoriasis susceptibility 1 candidate 2)
- AKR1A1 (aldo-keto reductase family 1 member A1)
- NOX1 (NADPH oxidase 1)
- NRTN (neurturin)
- PMP22 (peripheral myelin protein 22)
- PRDM4 (PR/SET domain 4)
- CTSZ (cathepsin Z)
- DDX31 (DEAD-box helicase 31)
- ALOX5AP (arachidonate 5-lipoxygenase activating protein)
- CCNC (cyclin C)
- PRNP (prion protein (Kanno blood group))
- COIL (coilin)
- ITGB3 (integrin subunit beta 3)
- ZNF329 (zinc finger protein 329)
- SULT1E1 (sulfotransferase family 1E member 1)
- GRIN1 (glutamate ionotropic receptor NMDA type subunit 1)
- LILRA5 (leukocyte immunoglobulin like receptor A5)
- MTMR7 (myotubularin related protein 7)
- SYNRG (synergin gamma)
- DCAF11 (DDB1 and CUL4 associated factor 11)
- NCR3 (natural cytotoxicity triggering receptor 3)
- HIC2 (HIC ZBTB transcriptional repressor 2)
- CLCNKB (chloride voltage-gated channel Kb)
- PATJ (PATJ crumbs cell polarity complex component)
- RARB (retinoic acid receptor beta)
- HSDL2 (hydroxysteroid dehydrogenase like 2)
- MRPL24 (mitochondrial ribosomal protein L24)
- MAP2K2 (mitogen-activated protein kinase kinase 2)
- P2RY14 (purinergic receptor P2Y14)
- RTN3 (reticulon 3)
- NPAS1 (neuronal PAS domain protein 1)
- ANKRA2 (ankyrin repeat family A member 2)
- NPM1 (nucleophosmin 1)
- ITGA8 (integrin subunit alpha 8)
- PRKCI (protein kinase C iota)
- CLTA (clathrin light chain A)
- BRD3OS (BRD3 opposite strand)
- TAF11 (TATA-box binding protein associated factor 11)
- MCFD2 (multiple coagulation factor deficiency 2, ER cargo receptor complex subunit)
- NPBWR2 (neuropeptides B and W receptor 2)
- CTSS (cathepsin S)

Down-regulated or lower (76):
- ACAT1 (acetyl-CoA acetyltransferase 1)
- ACTN4 (actinin alpha 4)
- ADCY2 (adenylate cyclase 2)
- ADGRE5 (adhesion G protein-coupled receptor E5)
- AKR7A3 (aldo-keto reductase family 7 member A3)
- ANG (angiogenin)
- AP3S2 (adaptor related protein complex 3 subunit sigma 2)
- ARF1 (ARF GTPase 1)
- ARHGAP25 (Rho GTPase activating protein 25)
- ARL6IP4 (ARF like GTPase 6 interacting protein 4)
- ASS1 (argininosuccinate synthase 1)
- ATP11B (ATPase phospholipid transporting 11B (putative))
- ATP6V1D (ATPase H+ transporting V1 subunit D)
- ATXN3L (ataxin 3 like)
- ATXN7L1 (ataxin 7 like 1)
- BABAM2 (BRISC and BRCA1 A complex member 2)
- BAIAP2 (BAR/IMD domain containing adaptor protein 2)
- C2CD2 (C2 calcium dependent domain containing 2)
- CA14 (carbonic anhydrase 14)
- CAPN1 (calpain 1)
- CASP6 (caspase 6)
- CBR3 (carbonyl reductase 3)
- CCDC144A (coiled-coil domain containing 144A)
- CD40 (CD40 molecule)
- CENPC (centromere protein C)
- CEP83 (centrosomal protein 83)
- CHIC2 (cysteine rich hydrophobic domain 2)
- CHMP6 (charged multivesicular body protein 6)
- CHTOP (chromatin target of PRMT1)
- COASY (Coenzyme A synthase)
- COG7 (component of oligomeric golgi complex 7)
- COX15 (cytochrome c oxidase assembly factor COX15)
- CPSF6 (cleavage and polyadenylation specific factor 6)
- CPT1A (carnitine palmitoyltransferase 1A)
- CRIPT (CXXC repeat containing interactor of PDZ3 domain)
- CROCC (ciliary rootlet coiled-coil, rootletin)
- CRYZL1 (crystallin zeta like 1)
- DKFZP547G183
- DNAJC15 (DnaJ heat shock protein family (Hsp40) member C15)
- EAF2 (ELL associated factor 2)
- EML3 (EMAP like 3)
- EPB41L2 (erythrocyte membrane protein band 4.1 like 2)
- FAM13A (family with sequence similarity 13 member A)
- FAM163A (family with sequence similarity 163 member A)
- FERMT2 (FERM domain containing kindlin 2)
- FEV (FEV transcription factor, ETS family member)
- FKBP4 (FKBP prolyl isomerase 4)
- FMO2 (flavin containing dimethylaniline monoxygenase 2)
- FUBP1 (far upstream element binding protein 1)
- FXR2 (FMR1 autosomal homolog 2)
- GABRA4 (gamma-aminobutyric acid type A receptor subunit alpha4)
- GABRR2 (gamma-aminobutyric acid type A receptor subunit rho2)
- GATA3 (GATA binding protein 3)
- GRN (granulin precursor)
- GZMB (granzyme B)
- HFE (homeostatic iron regulator)
- HSPH1 (heat shock protein family H (Hsp110) member 1)
- ICAM3 (intercellular adhesion molecule 3)
- IL13RA1 (interleukin 13 receptor subunit alpha 1)
- ITGB5 (integrin subunit beta 5)
- KLHL21 (kelch like family member 21)
- LOC100499177
- MELK (maternal embryonic leucine zipper kinase)
- PGRMC1 (progesterone receptor membrane component 1)
- PLS1 (plastin 1)
- PTK2 (protein tyrosine kinase 2)
- RAB31 (RAB31, member RAS oncogene family)
- RBM15B (RNA binding motif protein 15B)
- SCP2 (sterol carrier protein 2)
- SEC61A2 (SEC61 translocon subunit alpha 2)
- SKIC2 (SKI2 subunit of superkiller complex)
- SNTB2 (syntrophin beta 2)
- SSBP2 (single stranded DNA binding protein 2)
- TPM1 (tropomyosin 1)
- XPNPEP3 (X-prolyl aminopeptidase 3)
- ZMYM2 (zinc finger MYM-type containing 2)
